Organism: Homo sapiens
Source: Enrichr library LINCS L1000 Chem Pert
Set type: genes differentially expressed after treatment with a drug or compound
Resource: https://clue.io/

Up-regulated or higher (39):
- GMNN (geminin DNA replication inhibitor)
- CRLF1 (cytokine receptor like factor 1)
- CBFA2T2 (CBFA2/RUNX1 partner transcriptional co-repressor 2)
- SPP1 (secreted phosphoprotein 1)
- LMF2 (lipase maturation factor 2)
- C5 (complement C5)
- CLTA (clathrin light chain A)
- CHMP2B (charged multivesicular body protein 2B)
- ABL1 (ABL proto-oncogene 1, non-receptor tyrosine kinase)
- CBLL1 (Cbl proto-oncogene like 1)
- CIZ1 (CDKN1A interacting zinc finger protein 1)
- CACYBP (calcyclin binding protein)
- DSG2 (desmoglein 2)
- ARHGAP28 (Rho GTPase activating protein 28)
- MARS1 (methionyl-tRNA synthetase 1)
- NAXD (NAD(P)HX dehydratase)
- CLCNKB (chloride voltage-gated channel Kb)
- DLGAP1 (DLG associated protein 1)
- GNB5 (G protein subunit beta 5)
- HOOK2 (hook microtubule tethering protein 2)
- CFAP45 (cilia and flagella associated protein 45)
- ANXA11 (annexin A11)
- APOE (apolipoprotein E)
- CDC25B (cell division cycle 25B)
- CA12 (carbonic anhydrase 12)
- ADH5 (alcohol dehydrogenase 5 (class III), chi polypeptide)
- EP400 (E1A binding protein p400)
- GPR12 (G protein-coupled receptor 12)
- F10 (coagulation factor X)
- ATP9A (ATPase phospholipid transporting 9A)
- GAPDH (glyceraldehyde-3-phosphate dehydrogenase)
- ACSF2 (acyl-CoA synthetase family member 2)
- BATF (basic leucine zipper ATF-like transcription factor)
- MAGEB2 (MAGE family member B2)
- DCPH1 (damage control phosphatase 1)
- NOTCH1 (notch receptor 1)
- BTF3P11 (basic transcription factor 3 pseudogene 11)
- MSH6 (mutS homolog 6)
- CHRDL1 (chordin like 1)

Down-regulated or lower (15):
DNASE2 TMEM97 NUDT7 RRN3 CD8B IFNA14 DHX29 ANKRD12 TBC1D1 EP300 CLN3 LARP1 CD81 CPNE6 OR10J1

Set: CPC004 VCAP 6H-triflupromazine hydrochloride-10.0
